ATF6 ACTIVATION HESC HUMAN GSE106847 RNASEQ UP
Homo sapiens, ChEA3 benchmark signatures

Content: genes that go up after a single transcription factor is knocked out, knocked down or overexpressed (GEO study)

Genes (180):
ACSL4, ACTC1, ACTG1, ADAM19, ADAM9, ADAMTS12, ADGRG6, AGRN, AKAP12, ALCAM, ANXA1, ANXA2, APLP2, APP, AQP1, BCAT1, BMP1, BMPR2, CADM1, CALD1, CALU, CAP1, CAPN2, CAV1, CCN2,
CCND2, CD59, CD63, CD99, CDH11, CDH2, CDKN2B, CEMIP2, CHPF, CKAP4, CLSTN1, CLSTN2, COL15A1, COL17A1, COL18A1, COL1A1, COL1A2, COL4A1, COL4A2, COL4A5, COL4A6, COL5A1, COL5A2, COL6A2, COL6A3,
COL7A1, CPE, CTNNB1, CTSB, DKK3, DLK1, DSG2, DSP, EDIL3, EFNB2, ENC1, F2R, F2RL1, FBN1, FBN2, FKBP10, FLNA, FLNB, FLNC, FLRT2, FMOD, FN1, FRMD6, FSCN1, FSTL1,
FURIN, FZR1, GAS6, GPC1, GSN, HAPLN1, HEG1, HSPG2, IDS, IGF1R, IGF2, IGFBP5, IL6ST, IQGAP1, ITGA11, ITGA3, ITGA5, ITGAV, ITGB1, ITPRID2, KDELR2, KRT17, KRT18, KRT19, KRT7,
KRT8, LAMA5, LAMB1, LAMC2, LAYN, LIMA1, LOX, LOXL1, LTBP2, MAGED1, MARCKS, MEST, MMP14, MMP2, MRC2, MT-CO1, MT-CYB, MT-ND4, MT-ND5, MYADM, MYH9, MYL9, MYOF, NR2F2, OXTR,
P3H1, P4HB, PAPPA, PEG10, PERP, PFKP, PKM, PLAU, PLEC, PLK2, PLOD2, PLXNB2, PLXND1, PON2, POSTN, PTPRF, PTTG1IP, PXDN, RCN1, RDX, RHOB, RHOBTB3, RTN4, S100A10, S100A11,
SEC61A1, SEMA3C, SEMA5A, SERPINE1, SERPINE2, SERPINH1, SH3PXD2A, SLC2A1, SLC2A3, SPARC, SPTBN1, STT3B, SULF2, TAGLN, TAGLN2, TENM2, TENM3, TGFB2, TGM2, TIMP2, TIMP3, TMSB4X, TNFRSF21, TSPAN14, TTYH3,
TUBA1A, VIM, VMP1, WLS, WNT5A
